# Belumosudil_NCI-H2030

Organism: Homo sapiens
Source: Harmonizome dataset Tahoe Therapeutics Tahoe 100M Perturbation Atlas
Set type: drug perturbation
Association: gene-drug perturbation associations by differential expression of gene following drug perturbation
Measurement: gene expression by RNA-seq

Belumosudil perturbation in NCI-H2030 cell line (Tahoe Therapeutics)

Increased expression (100):
GRAMD1B, TXNRD1, TFPI2, ITGB1, CXCL8, VIM, PDE4D, HNRNPU, FTH1, HSP90AB1, FGB, NPM1, MYH9, SEMA3C, EEF1A1, CALR, EIF1, PPP1R15A, HNRNPA1, RPL19, S100A6, ASPH, ERRFI1, SPTBN1, AKAP12,
CANX, ERO1A, RPL7, JAK1, EEF2, ETS1, NFKBIA, KTN1, RPL4, DNAJC5, HDGF, RPL3, PTP4A1, RPS7, NAMPT, EEF1G, PFKP, LAMB1, CYP24A1, HSP90B1, CFLAR, SVIL, HSPD1, HSPA8, RAD21,
TPM3, OLA1, SDC4, CXCL2, BNIP3L, SOD2, RPL26, TPM4, FLNA, ANXA5, RSPO3, OSMR, MYL6, INHBA, RPS4Y1, HYOU1, MTHFD2, IL6, DGKD, TNFAIP3, B2M, TNIP1, NAP1L1, NUDT21, FAM168A,
SSB, RPL41, HNRNPA2B1, DCBLD2, SLC38A1, PLEC, IQGAP1, HSPA5, CD44, ENO1, TM4SF1, IRAK2, BIRC2, HNRNPR, HLA-A, SSRP1, TFPI, RPL11, ACTR3, NUMA1, CTSL, MACF1, APLP2, IL6ST, PSMC6

Decreased expression (100):
GAPDH, TMSB10, FTL, ERBIN, GPRC5A, NFAT5, CMIP, PABPC1, UBASH3B, PARD3, CITED2, SLC38A2, USP34, ARIH1, RBM39, RICTOR, COPA, RBM25, LPP, STC1, WAC, FBXO11, MBNL1, EGR1, EXT1,
RPL8, SPRED2, MLLT10, PRR16, GLG1, RERE, CNOT1, ECT2, RAB1A, UTRN, NF1, RPS21, TMEM87A, RCC1, TBL1XR1, ZFHX3, BIRC6, VPS13B, PTPRM, FLNB, MARK3, ARHGAP29, HMGA1, ACTG1, PUM2,
STRN3, ZNF207, ANKRD28, VDAC1, FNDC3B, SLC35F3, PITPNC1, FOXO3, PPIA, RPLP0, MAP1LC3B, ABL2, RPS29, NEGR1, AK1, TBC1D5, HNRNPC, ZNF644, AP1G1, RAD51B, SIPA1L1, NEBL, RPS15, THSD4, PCNX1,
HMGB1, JMJD1C, POLR2A, RAB7A, SNX14, SAMD4A, NFIA, ARHGAP26, PFN1, CTBP2, NUP98, ARF4, SETD5, STAT3, PKM, TLK1, SPDYA, IER3, ACBD3, FMNL2, NOP58, KMT2C, UAP1, EGFR, YY1
